Gene list: ccnd1_18413728_imr_neuroblastoma_lof_human_gpl570_gse8866
Species: Homo sapiens
Database: Harmonizome dataset GEO Signatures of Differentially Expressed Genes for Transcription Factor Perturbations
Study: GSE8866
Link: http://www.ncbi.nlm.nih.gov/geo/query/acc.cgi?acc=GSE8866
Set type: transcription factor perturbation
Association: gene-transcription factor associations by differential expression of gene following perturbation of transcription factor
Measurement: gene expression by microarray

Increased expression (569):
LIPA, NRXN1, TMEM245, LDOC1, ENPP2, ST8SIA2, TNRC6A, NCOA7, TMEM64, LONRF1, MFSD6, SPARC, YPEL5, CERK, SLC67A2, BNIP3L, UBE2QL1, MAGED1, HIPK2, RECK, ABAT, CCNG1, SUSD1, ERCC6L2-AS1, ROPN1L,
LAPTM4A, CALM3, KCNJ2, S100B, PLEKHA3, DCX, TPPP, RERG, MAP6, PGF, PDCD4, OPTN, KLHL7, RBMS1, VEPH1, FBXL14, UBE2H, MYLK3, NT5E, AKT3, DGKB, B3GALT2, CPN2, NOL4L, ZNF75A,
TMEM51-AS1, SEPTIN6, NUDT16, ZNF419, SNCA, FAM174A, SERINC5, ARMCX1, LOC400464, OLMALINC, LOC100506123, KCNT2, CLIP3, ENSA, P4HA2, PLCB4, STAT3, RTN4, RNF19A, VEGFA, GRID1, ZNF497, REEP5, GCH1, SGPL1,
PPP1R15B, MSMO1, ANKMY2, PCSK6, HMGCS1, PGD, GPD1L, SLC35D2, SHANK2, SCG5, MAGED2, CHGB, ANK2, PDE1C, MAGEE1, RHOQ, DUOX2, STAT4, STMN4, BEX4, TSPAN7, AP2B1, TIAM1, PROK2, C6orf120,
GABRA1, GPR4, BTC, SESN3, STC1, PJA1, PLCL1, TRIM9, PKIA, DAAM1, PIK3R3, SH3KBP1, GARS1, CLEC4C, DHCR7, UBE2Q1, QDPR, TERF2IP, CELF4, NSG1, DIPK1A, PLSCR3, ZNF827, RFTN1, KCTD21,
GRB2, USP27X, RUFY3, SCN2A, HOTAIR, NSDHL, PIK3IP1, GLS, TRO, BAALC, MATN2, ASTN2, CLDN12, PURG, CADM1, DKK3, ABCB4, PHLDA1, ZNF804A, NPPB, HERPUD2, CD59, MEAK7, GNAQ, ZNF697,
FLJ30901, SFXN1, PTPRN2, SPCS2, ELAPOR1, KLF11, SERP2, KDM6B, CDC14B, IDS, PCDHGC3, MXRA7, RPS6KA2, MAML3, TMEM108, RPS6KA6, HIGD1A, DNAAF9, CCSER1, H2BC21, CNST, TMEM151B, LEPROT, MBNL2, SYT11,
H2AC15, BRWD1, GLCCI1, RAB2B, SLC37A1, TUSC3, ACTN1, ZNF641, PCMTD1, HBP1, BPNT2, PPM1L, LGALSL, SLC66A3, PLD5, STMN2, TNRC6C, NETO2, KIAA0930, ZNF140, PFKM, ZNF302, TRIM4, KIF15, ACSL3,
SLC25A53, SPRY4, BICD1, NUDT18, ZNF211, RCN1, MOAP1, PCDHB10, SCG2, RIMS3, SYN2, H3C6, DHCR24, HBZ, RYR2, TMEM14A, TSPAN6, TCF4, PRR5, GGPS1, ADGRA2, RAB3C, ZNF785, CBX4, XPO5,
LEFTY1, TPT1, NHLRC3, ABHD6, RFX5, EHD2, TNIK, OR2H1, FDFT1, LACTB, IGDCC4, H2BC4, CCDC82, SLC40A1, EMC7, ATP2B3, NOMO3, SEC14L1, RBM33, NAA35, TUT7, DYNC1I1, MALAT1, CLIP1, SH2B3,
ASAH1, GPSM1, SRD5A1, SATB1, KLF9, ACACA, ARHGEF9, CACNA2D1, ACE, DCAF5, IGDCC3, ZKSCAN1, LINC00526, HLA-C, TM2D1, GATAD1, AHSA2P, PCDH17, ANKDD1A, RSF1, ZBTB46, DCLK1, KCNJ12, ZNF77, TMCC1,
CFL2, CXCL2, CARS1, AMACR, CDKAL1, CERT1, STX6, RSRP1, BPIFA4P, MEG3, RGS5, BCAN, CA4, TMEFF2, CYP2U1, KCNIP4, LANCL1, TAX1BP1, TMOD1, CCN4, ZFAND5, CAPRIN1, ACKR2, SESN1, HLTF,
FLNC, DDAH1, CNEP1R1, HTR2B, C7, NBPF10, RASL11B, ATPAF1, CADPS, RRP12, KPNA1, ZDHHC2, SLC6A15, GTF2A1, BTG1, TIMM17A, GCGR, KLHL28, ODAD4, ACTG1, ZNF655, MTURN, PPARA, SMU1, TMEM254,
PYGM, GKAP1, PNMA8B, RASSF3, ZBED5, LYPLAL1, C1QL1, RPL13, TRIM8, SYT4, SGSM1, PTEN, EIF3L, ZNF177, FADS3, ARHGEF2, PTPRR, XK, PRDM8, GSDME, ST13, ALDH5A1, TTLL7, ATRNL1, AHCYL2,
PON2, MYADM, IFFO2, AQP10, ULBP2, LARP1, TIGD7, G3BP2, RPAIN, RASSF4, APH1B, NAP1L1, BTAF1, ZNF610, SNX7, BCL2, GPR173, KLHDC1, DDR1, HAPSTR1, PTENP1, USP45, CCNI, PGM2L1, MICU3,
EEF1A1P9, CCNDBP1, MXD1, ANXA6, RGS2, NRP2, ZNF337, LOC100506047, DUSP6, PLEKHA1, ZFP28, GOLGA8A, YPEL2, ZNF664, USP2, ALDOB, KCNC4, PHYHIPL, KLHDC8A, ZNF667, ZNF528, GLIS3, TDRP, CLNK, GDE1,
PRUNE2, COMMD8, LOC100505921, PGAP4, KLF12, SLU7, TAGLN3, CATSPERE, CACNA1B, TMEM128, LMCD1, TRIL, ITGA6, SERGEF, MARVELD3, LY6S-AS1, SRGAP1, SAP18, TCFL5, THSD7A, ABHD14B, CREBRF, TBC1D3F, TCAF1, GALNT1,
CCDC169, SLC44A2, LYSMD2, RGS16, SOCS2, SLC25A36, CCDC136, CALM2, FGF7P3, STEAP3, REEP1, CD47, USP9X, MTFR1L, LPCAT4, PELO, SLC17A5, SPTBN1, KCNC3, ZNF286B, NAPB, SESN2, TMEM130, GPM6B, EIF5A2,
P2RY6, H4C8, CAND2, PPP3CC, GP2, MAB21L2, CLU, TACC2, CROT, ARMC9, FAM171B, CYLD, NOP53, MOSPD2, ELOVL6, CDC37L1, CEP112, ZNF12, PTPRG, INPP1, RAB31, HHLA1, CPEB3, SNHG14, APBB2,
CHL1, SCD, NALF1, MLXIP, SERF2, CLDN11, EPOR, GABARAPL3, CLSTN3, FAXDC2, FKBP1A, KCNC2, GPI, SLC12A7, SLITRK6, IL22RA2, AKAP12, ARMCX3, RET, IP6K2, ITSN2, CNTN6, NCOA4, RRAGD, PELI1,
PAIP2, SLA, IL17D, PCDHGA4, MEGF9, LSAMP, ZNFX1, CFLAR, BOK, CLCN6, JAZF1, ATP6V1G1, KIF5C, ANKRD13D, SERINC3, RPL27A, POPDC1, CARNMT1, GCSAML, SLAMF9, HK1, UBE3A, ZNF423, TNKS, CDH5,
GBP6, MYT1, EIF4B, MCAM, SCN3A, FAM163A, TVP23B, GNPDA2, MSI2, RAC2, ELP1, SLC25A12, VPS37A, TBC1D24, LDLRAD4, TRAF7, FNDC5, SLC23A2, PLEKHA2, PLPPR5, KLF14, FGF20, CACFD1, LIMK1, SLC46A1,
PCDHGA1, RPL22, SRRM5, NCAM2, ITGB5, RAB5A, L1CAM, MGAT4B, USP30, IQCH, TMC7, PCDHAC1, RABGAP1L, TMEM132A, DNAJC5G, IFFO1, GRHL1, ZBTB5, GPR83

Decreased expression (943):
ERI1, MCM4, CBX5, RPF1, FEN1, CCND1, PEDS1-UBE2V1, EXOSC8, PCLAF, ZWINT, CCNB1, DLEU2, GID8, OIP5, SMARCD2, NBN, TCF19, UBN1, MCCC1, CD6, POLA2, DNAJC5, MGME1, CDCA7, CCNB2,
DHFR, ARPC2, RRM2, PRPF38A, FSIP1, KIF14, GPALPP1, GGH, AURKA, PPP2R5E, HIKESHI, ELOVL5, DUS4L, GGA1, RMI1, HELLS, RAD51, IVNS1ABP, TRMT5, HSDL2, ANAPC5, CNOT7, SRPK1, TYMS, DTL,
HNRNPDL, TOP1, CNOT6, TCP1, ZNF35, FAM107B, ENOSF1, PDK4, SLC39A14, CAP1, TMPO, MKI67, SCLY, CDT1, E2F8, MAP3K20, GPSM2, GTF2E2, CHMP3, RNF115, ELAC2, FOXM1, GTSE1, MPHOSPH9, RAB22A,
RFC2, FANCG, LOC730101, PA2G4, UMPS, FAIM, PDE5A, STRBP, TREML4, NSMCE4A, AZIN1, H1-5, LOC286052, SFR1, ID1, C2CD3, DPY30, CTCF, CRNDE, SNX17, MCM7, ZBTB35, IFT57, PSMD7, ARIH2,
FGD2, RFC1, MYO10, HNRNPD, SEC62, OGG1, CEP152, SAMHD1, GINS1, CCDC97, CENPN, GLO1, MED1, MSH3, NSD2, NUCKS1, MSL3, KITLG, LARS1, UNG, CENPU, EI24, DNAAF10, AP3M2, MCM6,
ENDOD1, MTMR1, CKAP5, DONSON, CSRP2, SSR1, ACOX3, SSRP1, HIF1AN, TM9SF3, KIF4A, JKAMP, EIF5, SEPHS1, BRIP1, CIP2A, JADE1, ARG2, CDCA8, C8orf48, RAD51C, HMGN1, BIRC5, NASP, MESP1,
GGA3, MRPL11, MTCH2, SMAD2, SP1, MRPL9, CRACR2B, DSC3, TMX4, EAF2, SAR1B, ODC1, MLH1, C5orf15, CREB3L2, CACYBP, EN2, BMP8A, CDC40, KIF2C, SYPL1, EIF4G1, CHAC2, MARCKS, DDI2,
MIMS1, DHRS13, MRPL46, RCC1L, RFC4, POP4, LRP4, ATG12, PPIH, DNAJC14, ENY2, YBEY, MELK, ALDH9A1, ARHGEF7, HPS4, ANKS3, CDC6, FTSJ3, LIFR-AS1, GPX8, MAGOH, ABL1, CKAP2L, NDE1,
ARFGAP2, PSAT1, BRD7, RBM12, TIPIN, GPRC5C, ZBTB44, UBE3B, MCM2, TAF10, CCDC127, KIF20A, PCNA, TTI2, PKM, CEP78, LIMS1, SEMA5A, DPAGT1, IPO9, POLQ, TCTN1, CCT5, PRPS1, LIG3,
SPTBN4, NUDT21, H4C3, SPC25, BCL2L13, ACLY, NUP62, DCAF7, UHRF1, MAPKAP1, GAS2L3, SH3BGRL2, DAZAP1, SYNCRIP, UQCC1, H2AZ2, HELZ, PASK, FAF2, ARHGAP19, MED28, MFAP3, AGR2, IWS1, HNRNPU,
CC2D2B, DUT, HOXC6, CPSF4, BUB3, LIG1, ERBB2, RBMX, VRK1, PARP2, CCR9, SPATA6, CDCA7L, FARSB, SDHC, HNRNPAB, RUNX1T1, PSMC3IP, CRK, TOR3A, CHAMP1, MITD1, GEMIN2, C4orf46, CCDC59,
LIMCH1, PRR11, ALG5, SF3A1, MND1, EIF1, NUP205, VTCN1, MBTPS1, RPS2P45, PYHIN1, ELAC1, SLC1A5, TSR2, RMDN3, CENPF, RTN4IP1, CCNA2, SKA2, EEF2K, SHMT2, NME7, CDKN2C, KIF20B, MT1H,
COQ2, BTBD7, EPHA3, A4GNT, MACF1, EML4, TDP1, STARD7, PPIE, CYRIB, ARNT, ZC3H18, EIPR1, NUP85, KIF23, PABPN1, EMC4, MKKS, NEMP1, MFHAS1, UNC13B, DDX6, KIAA0319, WDR33, SMC1A,
CARD8, CAMK2D, MCM5, MRPS10, ELP6, CDC25A, SACK1D, LRRC34, PRPS2, RBM17, CHN1, UBAP2, SEC11A, DCAF4L2, CEP128, FBXL20, CCND3, NFIB, RNF126, ICMT, FKBP5, ARL10, LOC440434, PHF19, BTNL8,
MARCHF6, FOSL2, SGO1, UBR7, ASPM, CRLF3, ATP1A4, LUC7L, NR3C1, DNAI4, CAMK1G, ENAH, NTAQ1, XRCC4, FAM204A, H2AX, DEPDC1, DSCC1, AK2, GINS3, MTF2, IRX5, ACTA2, TBX21, CHAF1A,
GSTCD, TPX2, PAPPA, ABHD16B, CEACAM3, MRPS16, TIMM50, E2F2, TRPM3, SENP2, SMURF2, GMNN, SETD2, RFC5, FPR3, ANGEL2, WDR5, TUSC7, YEATS4, TIMELESS, LOC728026, ZNF101, NCAPH, FMR1, CIT,
MTFR2, FLJ37786, JCAD, SUMF2, LMNB2, NDUFA9, EXOSC9, DCAF16, PSMD11, PAXBP1-AS1, TMBIM4, TAGAP, TBCA, LSM5, PSMC3, PSENEN, TENT4B, KIF11, PGGT1B, KIAA1958, UBE2K, PPP2R2B, POMP, HDAC8, RPA2,
NFKBIB, AEN, PTS, CDCA2, GNG7, PHB1, DDX19A, TBC1D31, SAFB2, HAT1, LRP11, BCL2L11, SPAG5, ZNF367, ULK4, RBPJ, KPNB1, SNRPD1, STK17A, BAIAP2-DT, EZH2, KNSTRN, PTTG3P, ABCA11P, SERTAD4,
MORC4, FOXJ3, TICRR, STARD13-AS, POLR1G, FBXO11, PRKG1, CDV3, COG4, RPL15, H3P6, SLC71A3P, PHF21B, SAXO6, EPS15L1, CASC3, CNPPD1, DNMT1, EARS2, SUZ12, SRSF2, TWNK, THRAP3, HEMK1, ITSN1,
POLE2, GARIN5B, PIGX, ARL4A, NTAN1, CCDC3, RHNO1, MRPS27, SUV39H1, C17orf78, RSPH9, PPM1H, RNPS1, OTULIN, SRRM1, PRMT5, RAD1, PPCDC, SLC22A5, DCPS, ABLIM1, ANAPC10, CRYZL1, TRIM59, MAT2B,
CHCHD3, SHQ1, STK4, CTPS1, RSRC1, GNPNAT1, KNL1, ATXN1L, POLR2D, PIAS2, PRIM1, GBP2, CDC45, GCAT, ASTE1, UTY, MICAL3, CEP55, NFATC3, E2F7, LOC81691, BRCA1, TEX19, TRIM7, CNOT11,
ORC5, PSMD4, RAD54L, RHEBL1, MAML1, NCAPG2, SLC7A1, DPY19L2P2, PSMD12, POLD3, RRP15, SNHG4, ADNP, GPRC5A, SPTSSA, TAF9B, ARHGEF12, MYBL2, SBDSP1, CXXC1, HNRNPA2B1, EBLN2, POC5, HMGN2, TRAF2,
HMGXB4, TYW1, LRRC37A, PTK7, TMEM255A, GPN3, MEX3D, VDAC3, LRRTM1, HMBS, FANCA, DIMT1, EIF2B3, ECHDC1, LZIC, HJURP, SEPTIN11, CLN8, GNG11, FBXO43, LOC646903, LRRC59, MRTO4, ZNF503, NCAPH2,
OARD1, BLTP2, HINT1, NET1, KAT7, LOC284939, DPH6, ZNF71, TMEM160, PPP2R2A, MCM8, LMO4, MRPL57, KNOP1, TPD52, GJC1, MESD, COPS6, ERBIN, ENPP3, IFI44, RMI2, SMARCE1, TK1, FIGNL1,
LOX, SVIP, LPCAT3, RPL34-DT, DIAPH3, CLPTM1L, PSMA8, TPSB2, LITAF, TMEM125, LASP1NB, LNPK, CEP162, CHPT1, RORB, UBE2E1, UBE2C, ZNF473, CISD2, CDYL, SLBP, AZI2, RTCB, PRPF4, MYCBP,
NHSL1, COMMD4, HAUS6, AMMECR1, SLC13A4, CDCA3, GINS2, ERG, CENPA, SLC25A32, SLC25A26, ALK, THOC6, USP46, DERA, THYN1, SLC3A2, CENPS, FCF1, PTDSS1, SSU72, MCMBP, RUVBL1, SOAT1, PMEPA1,
IPO8, ING5, C19orf73, FLJ44790, SLC22A7, PBDC1, KNTC1, USP37, SCLT1, ACER3, PTPRK, MCM3, ADPRH, PSME3IP1, RANBP1, NDC1, SZRD1, PNMA1, PCDH7, ISY1, SDHAF2, HRES1, RACGAP1, TBX19, PPIG,
TMEM237, RILPL2, ZGRF1, GAPT, PMM2, GMPPB, TMEM220, ARPC1B, HSPA9, LMNB1, ATXN7, DHX8, CENPL, WDR4, GNAS-AS1, DDX42, VRK2, MIPEP, TPGS2, SUN2, PXN, RALA, C20orf202, LOC100130950, RBMS2,
DDX23, PHF10, PSMB3, RBM8A, JDP2, ILKAP, PTBP3, DNAJC9, KCNC1, CC2D1A, FILIP1L, OR2W3, RER1, TMEM209, HNRNPH3, MAPK1IP1L, TAF5, CDR2, CNTLN, PBK, TOP2A, TRA2B, SRSF7, NUP93, GPR107,
IFT56, AUTS2, ATP10A, VCL, EIF2B1, THADA, CRAT, CPNE3, WFS1, ZDHHC4, SLC35G2, PCDH10, NFE2L1, VPS13C, MAP1LC3B, IVD, LINC02915, ABCD1, ALG13, TMEM164, INTU, SKP1, COL6A5, PABPC1L, KDM3A,
SLC44A5, SLC38A11, TXNDC17, ACSM2B, FSTL5, TMEM47, TAB3, CAMKK2, PTGER1, TRIM44, CRAMP1, GNB5, DST, GNAS, COX10, TTC3, NUCB2, BCAR1, GRIA2, CCNYL2, PML, STX12, ZYG11B, NBR1, LOC284336,
ABCA1, KCTD1, MTHFD2L, SUSD6, GLIS2, RIMBP2, GAL3ST4, HTR3A, PIK3AP1, NAA15, UNC93B1, MAP1B, ARRB1, CHST11, SAT1, B3GNT1, LYRM1, POLR3GL, SIK2, ARFGEF1, TP53INP1, SHC2, MFSD11, KIF5A, PALMD,
RGS1, LOC158402, KLHL41, GASK1B, B4GALT6, RBFOX2, TNPO1, LRIG2, SMIM7, C17orf100, LRFN1, CRMP1, VSTM2A, DYNLT3, TSPAN8, BAZ2A, CXCL1, LGALS3BP, SPATS2, BACE1, MAN1C1, MCPH1, SH3YL1, CDC42EP2, MAP2K4,
TPRG1L, CARMIL1, FBXO10, HNRNPC, FRMD4A, MCM3AP-AS1, OFD1, ZFYVE1, ST7, TTPAL, ATP2B2, OTUD4, TUBGCP4, TRAPPC14, IDI1, TTC8, AACS, PTAR1, DCTN2, SYVN1, TP63, MAPK8IP1, CPEB1, SLC18A2, SCD5,
LOC285835, GSTM4, DHX36, VPS26C, GIT2, MAP1LC3A, IFNAR2, PPP3CB, LOC643711, CTRB1, MIR22HG, PRKCH, AUH, TOX3, DESI2, SMURF1, MIAT, TCEA2, NRSN1, SGCB, NEO1, USP11, APP, RAB6A, UBFD1,
LRTM2, WASHC2A, SLC41A2, ABHD17B, BDH2, FAM168A, KLF7, ARID5B, AEBP1, HS6ST2, SYT1, PLEKHG6, SMG7, SPATA7, SAA3P, EHD3, THY1, ZNF599, RAI1, NELL1, CCDC32, MID1, RELA, FLRT3, RAG1,
SACK1G, SCML4, SLC39A2, GARNL3, H3C10, POM121L9P, ZSWIM3, DDIT4L, RNF145, SLCO3A1, CYB5R1, PLGLB1, TMEM69, RNF112, SIN3B, AMPD3, LOC338620, SNX12, SMIM8, RAB8B, KLHL8, MAST4, MINAR2, WNT8B, ZNF354A,
EHMT2, ABCA9, PAPOLA, PCTP, TMEM219, CD46, ZBTB37, ATP1A1, ADGRL1, CBFB, KDSR, LCOR, NCOA1, TSPAN17, PCOLCE2, PSAP, KCND1, LCORL
